LMTK2
Homo sapiens, Enrichr library LINCS L1000 CRISPR KO Consensus Sigs

Set type: genes differentially expressed after knockdown, knockout, mutation or overexpression of the named gene
Resource: https://maayanlab.cloud/sigcom-lincs/#/Download

Up-regulated or higher (243):
ABCC4, ABCD3, ACO1, ADGRE1, AFP, AGT, AHSG, ALB, ALDH1A1, ALDH2, ALG6, AMBP, ANKRD10, ANPEP, APBA2, APMAP, APOA1, APOA2, APOB, APOC2, APOD, APOH, ARG2, ARHGEF3, ASRGL1,
ATG101, ATP1A1, ATP6V0E2, ATP7B, AZGP1, B4GALT5, BABAM2, BAMBI, BEX1, BIK, BTBD3, C1RL, C3, CCL20, CCNG1, CD320, CDC42, CDH2, CDKN2C, CEMIP, CFB, CFI, CHI3L1, CHMP7, CHPT1,
CIAO3, CKB, CLGN, CORO2B, CP, CPQ, CST3, CTSB, DEPTOR, DIO1, DIRAS3, DLK1, DUOX2, DYNLRB1, EFHC2, ELOVL5, ERP29, EYA2, FABP1, FADS3, FAM107A, FAM171A1, FCGBP, FHIT, FUCA1,
FYB1, GABRP, GAP43, GFAP, GLB1L2, GLDC, GMDS, GMPR, GPX2, GREB1, GYG1, HAMP, HAS1, HBZ, HMG20B, HP, HPCAL4, HS2ST1, IGFBP1, IGFBP2, IKBKE, IL1R1, IL33, ITIH2, KYNU,
LAMB1, LAPTM4B, LDLRAD4, LEF1, LGR5, LOX, LRIG1, LTB, MAGEA3, MAGEA6, MAL, MCUB, MLF1, MMP7, MMP9, MSRA, MSX1, MT1E, MT1F, MT1G, MT1H, MT1HL1, MT1M, MT1X, MT2A,
MUC16, MXRA5, MXRA7, MYB, NCAM1, NDP, NDRG3, NECTIN3, NKX3-1, NNMT, NPY, NQO1, NRN1, NRXN3, NUPR1, OAT, OPHN1, ORM1, PARVA, PASK, PCCA, PCP4, PCYOX1L, PDLIM4, PEG10,
PEG3, PENK, PHGDH, PHYH, PIGB, PIN1, PKIG, PLAAT1, PLAC8, PLEKHB1, PLLP, PLOD2, PLP1, PPM1H, PPP1CB, PRAME, PRKAR2B, PRKCA, PROM1, PRUNE2, PSMB9, PTDSS1, PTGDS, PTN, PTP4A2,
PTPRG, PTX3, PVALB, PYROXD1, RAB29, RAI14, RALY, RBP1, RBP4, REPIN1, RIPOR2, RLN1, RNASET2, RNPS1, RPIA, RRAS2, SAA4, SCGB2A1, SERPINA3, SERPINA5, SERPINA7, SERPINF1, SFRP1, SHQ1, SINHCAF,
SLC38A1, SLCO1B3, SMAD1, SMYD3, SNCA, SOD2, SORD, SOX10, SOX17, SPA17, SPATA20, SPRED2, SSB, SSX1, STC2, STMN2, SUCLG2, SYT1, TAF10, TBX3, TCEAL4, TCTN2, TEX10, TF, TGFBI,
THYN1, TIMP1, TM4SF1, TMEM231, TMOD1, TNFRSF11B, TPST1, TRAF5, TRAPPC3, TSEN2, UBR7, UCP2, VTCN1, WFDC2, YTHDF1, ZBTB18, ZNF552, ZW10

Down-regulated or lower (248):
ABCC5, ABHD17B, ACP5, ADGRF5, ADH1B, ADM, ANO1, ANOS1, AQP3, ARMCX1, ARNT2, ASPN, ATF7IP, ATP8B1, BMP2, BTG3, C1QA, C1QB, CA2, CA4, CANX, CARHSP1, CCL18, CCND2, CCP110,
CD14, CD163, CD36, CDA, CDH5, CEACAM1, CEACAM5, CEACAM6, CENPU, CHD9, CHST15, CISH, CITED2, CLCA2, CLIC5, CLPX, CLTB, COL10A1, COXFA4L2, CRABP2, CRCT1, CRK, CRNN, CST1, CST6,
CTSS, CTSV, CUX1, CXADR, CYBB, DCUN1D4, DEFB4A, DENND1B, DIO2, DMTF1, DMXL2, DNAJB9, DSC2, DTL, DUSP5, ECHDC3, EGFR, EIF1AY, EIF2S3, EMC2, EMCN, ENTPD1, EPPK1, ERBB2, ERG,
FABP4, FCGR2A, FCGR2B, FCGR2C, FCN3, FEZ2, FGFBP1, FGL2, FKBP11, FLNA, FNBP1, FRY, FRZB, FSCN1, FST, GAB2, GABRE, GALNT3, GDPD3, GJA1, GPRC5A, GPX3, GRB14, GREM1, GUCY1A1,
HACD3, HDGFL3, HIP1, HLA-DPA1, HLA-DQA1, HMGCS1, HOPX, HPGD, HS3ST2, HSPA13, HSPA6, IER5, IL36RN, INAVA, IVL, JCHAIN, JPT1, KDM5D, KDR, KIF20A, KLF13, KLF5, KLF6, KLK10, KLK12,
KLK13, KLK5, KLK6, KLK7, KRT17, KRT6A, LIMCH1, LPCAT1, LYPD3, LYPLA1, LYRM2, MACF1, MAFB, MALL, MAP2, MAP4K4, MAP7, MARCKS, MBOAT7, MCM7, MCOLN1, MDFIC, MGLL, MNDA, MPHOSPH8,
MSMO1, MZB1, NCK1, NDNF, NOTCH3, NPIPB3, NR2F1, NRBF2, NUSAP1, OGA, OPN3, PALLD, PAPSS2, PCDH9, PCLAF, PCNA, PDZD2, PDZK1IP1, PLEKHM1, PLK2, PLN, PLXND1, PMM2, POLR2J2, PON3,
PPL, PRRG4, PSMD10, PTPN13, PTPRZ1, QKI, RAB11FIP1, RAB25, RAB32, RAB38, RAPGEF2, RBM47, REEP5, RGS5, RHCG, RPL10, RPS4Y1, RRM2, S100A12, S100A7, S100A8, S100A9, S100P, SASH1, SCD,
SCEL, SDC1, SELENOT, SEMA4A, SERINC1, SERPINB5, SFTPA2, SFTPB, SFTPC, SH2B2, SLAMF7, SLC15A3, SLC31A2, SLC6A14, SLCO2A1, SLPI, SNRK, SOWAHC, SPINK2, SPINK5, SPINT2, SPRR1A, SPRR1B, SPRR2B, SPRR3,
SPTBN1, SSR4, STK10, TACSTD2, TAGLN, TBX2, TGFB1, TGM3, THBS2, TMEM45A, TMPRSS11D, TMPRSS11E, TOX3, TRAM1, TSPAN6, TXN, TXNDC15, UBXN7, VDAC1, ZKSCAN1, ZNF117, ZNF185, ZNF750
